# TSN

Organism: Homo sapiens
Source: CM4AI KOLF21J CRISPRi Gene Perturbation Atlas, Harmonizome

Up-regulated genes (199):
ABCG4, ACP7, ACY3, ADAM20, AIPL1, AKAP10, AKNAD1, AKR1B15, ALLC, ALOX15B, AMER2, ANKRD36B, ANKRD55, ANKRD62, ANKRD63, ANXA2R, ART4, ASB6, ASCC3, BLID, C11orf42, C1QTNF9, CABP4, CACNG1, CAPN12,
CCNY, CCR6, CD2, CFH, CHIT1, CHRNA1, CLDN22, CNTRL, COPB2, COX17, CRIM1, CYBB, CYLC1, CYP2C18, CYP8B1, CYSLTR1, DDHD2, DNAAF1, DNAAF6, DNAH6, DOCK7, DUSP29, EDN3, EIF3G, ELOVL3,
ENTPD8, ERVFRD-1, EVPL, EXPH5, FADS6, FAM156B, FBXO6, FCMR, FCN3, FIGNL2, FIMP1, FMOD, FOXI2, FOXP3, FPR3, GABRA6, GAL3ST2, GAS7, GATA2, GCOM1, GFOD1, GLUD2, GNG8, GOLGA6A, GOLGA6D,
GP1BB, GPR61, GREM1, GRIA2, GSTT2, GTSF1L, HAMP, HAPSTR2, HBA2, HDGFL3, HELT, HPGD, HSF4, HSPB9, IL10RA, IL1R1, INSM1, IP6K3, ITGAM, ITGB8, JAML, KIF26A, KLF9, KLHL6, KLK11,
KLRF1, KRTAP5-10, LDHAL6B, LEP, LGALS14, LHFPL7, LHX2, LMNTD1, LOC114841035, LPAR4, LY6G6D, LYPD5, MAGEA2, MAPK11, MBOAT1, MEIKIN, MOB4, MOV10L1, MS4A13, MS4A7, MTERF3, MUC21, MYEOV, NCKAP1L, NOTUM,
NRROS, NTSR2, OPRK1, OR4D9, OR51M1, OR9K2, ORM2, PALMD, PCDHB9, PDE7B, PFN4, PIWIL3, PKD2L1, POF1B, POU2AF1, PRDM1, PRG3, PRODH, PRR35, PRSS21, PRSS54, PTPN7, PXDC1, RGCC, RGS9BP,
RPE65, RXFP2, SCN2B, SH3BP5, SHOX2, SLC22A7, SLC26A4, SLC4A1, SLC5A8, SLC5A9, SMIM23, SMIM38, SMPDL3A, SOST, SPATA25, SPON2, SPRN, SPRR2G, SQOR, STAP1, TANK, TAS2R1, TAS2R3, TAS2R43, TIMD4,
TMEM191B, TMEM267, TMEM275, TMPRSS7, TNC, TNFRSF13B, TOX3, TRAPPC11, TRPC5OS, TRPV5, TSPAN8, TTC9B, TTLL2, UGT1A8, USP26, VAV1, VSIG10L2, ZAR1, ZC3H11D, ZC3H12D, ZFAND4, ZG16B, ZNF280C, ZNF98
